Organism: Homo sapiens
Source: Enrichr library LINCS L1000 Chem Pert
Set type: genes differentially expressed after treatment with a drug or compound
Resource: https://clue.io/

Up-regulated or higher (31):
- IGF1R (insulin like growth factor 1 receptor)
- ITCH (itchy E3 ubiquitin protein ligase)
- ERAP1 (endoplasmic reticulum aminopeptidase 1)
- ANXA11 (annexin A11)
- APOE (apolipoprotein E)
- COPS7B (COP9 signalosome subunit 7B)
- XK (X-linked Kx blood group antigen, Kell and VPS13A binding protein)
- PPP2R5D (protein phosphatase 2 regulatory subunit B'delta)
- NKAPD1 (NKAP domain containing 1)
- GTF2H3 (general transcription factor IIH subunit 3)
- ZNF10 (zinc finger protein 10)
- APOOL (apolipoprotein O like)
- APC2 (APC regulator of Wnt signaling pathway 2)
- LHCGR (luteinizing hormone/choriogonadotropin receptor)
- BIRC2 (baculoviral IAP repeat containing 2)
- STK38 (serine/threonine kinase 38)
- CEP76 (centrosomal protein 76)
- AASS (aminoadipate-semialdehyde synthase)
- GABBR2 (gamma-aminobutyric acid type B receptor subunit 2)
- ARSD (arylsulfatase D)
- OGT (O-linked N-acetylglucosamine (GlcNAc) transferase)
- CTNNAL1 (catenin alpha like 1)
- ARHGAP19 (Rho GTPase activating protein 19)
- ZNF589 (zinc finger protein 589)
- CMPK1 (cytidine/uridine monophosphate kinase 1)
- SGCB (sarcoglycan beta)
- GRN (granulin precursor)
- TRPM3 (transient receptor potential cation channel subfamily M member 3)
- MTCL1 (microtubule crosslinking factor 1)
- GADD45B (growth arrest and DNA damage inducible beta)
- KRT31 (keratin 31)

Down-regulated or lower (13):
- ACTB (actin beta)
- ADARB1 (adenosine deaminase RNA specific B1)
- ADCK2 (aarF domain containing kinase 2)
- APBB2 (amyloid beta precursor protein binding family B member 2)
- ARHGAP28 (Rho GTPase activating protein 28)
- ARID1A (AT-rich interaction domain 1A)
- ARL2BP (ARF like GTPase 2 binding protein)
- CD27 (CD27 molecule)
- CEBPA (CCAAT enhancer binding protein alpha)
- CLINT1 (clathrin interactor 1)
- ETHE1 (ETHE1 persulfide dioxygenase)
- GOLPH3L (golgi phosphoprotein 3 like)
- PSMG1 (proteasome assembly chaperone 1)

Gene set: CPC016 NPC 24H-ag 82-10.0
